Organism: Homo sapiens
Source: Harmonizome dataset NIBR DRUG-seq U2OS MoA Box Gene Expression Profiles
Set type: drug perturbation
Association: gene-drug perturbation associations by differential expression of gene following drug perturbation
Measurement: gene expression by RNA-seq

Increased expression (1):
- CD151 (CD151 molecule (Raph blood group))

Decreased expression (1):
ANO2

Set: BB-87-YF54_1uM
Dose=1uM, 2-[(6-Methylpyridin-2-yl)carbamoyl]-4-(trifluoromethyl)benzoic acid (Novartis, 72947482)
Link: https://pubchem.ncbi.nlm.nih.gov/compound/72947482
